Organism: Homo sapiens
Source: Enrichr library Sciplex Drug Perturbation Signatures 2025
Set type: genes differentially expressed after treatment with a drug or compound
Resource: https://jaspar.elixir.no/

Up-regulated or higher (498):
ABAT, ABCC5, ABL1, ABTB2, ACBD6, ACTR2, ADAMTS19, ADAR, ADARB1, ADCY9, AFF1, AKAP10, AKR7A2, ALCAM, AMBRA1, ANAPC10, ANKRD17, ANKRD26, AP1G1, APP, AREL1, ARFGEF2, ARHGAP12, ARHGAP32, ARHGAP35,
ARID2, ARPC5L, ARRDC1, ASTN2, ATMIN, ATOSA, ATP5F1A, ATP6V0B, ATRX, AZIN1, BABAM2, BAZ1B, BCAP31, BCAS3, BOD1L1, BOLA1, BRAF, BRCA2, BRCC3, BRD3, CACNA1D, CALR, CAMK2G, CAMSAP2, CAND1,
CAPN15, CAPZB, CASK, CATSPERG, CBX1, CBX5, CCNY, CD99L2, CDC42BPB, CELF1, CEMIP2, CEP104, CERS2, CFAP97D1, CHST11, CHSY1, CLASP2, CLNS1A, CNKSR3, CNNM2, CNOT1, COA1, COBLL1, COPG1, COX7C,
CPA6, CPNE1, CREB1, CRK, CS, CSPP1, CST3, CTNNB1, DCDC2, DCTPP1, DCUN1D2, DDHD1, DDX50, DENND1A, DENND1B, DFFA, DIP2C, DLGAP3, DNAJB6, DNAJC5, DNMBP, DOCK5, DOP1B, DPYD, DROSHA,
DSPP, DTD1, DVL2, DYM, DYNC1H1, DYRK1A, EDA, EHMT1, EIF1AX, EIF3I, EIF5, ELOF1, EMC1, EMC4, EMP2, EP300, EPB41L5, EPHB4, EPN2, EPS15, ERC2, ERH, ESR1, EXOC4, EXOC6B,
EYA3, FAM177A1, FAM193A, FAM227B, FANCM, FAR1, FBXL17, FGFR1OP2, FIGN, FLNB, FNBP4, FNDC3A, FOXA1, FOXN3, FREM2, FRYL, FTSJ3, FZR1, GABPB1, GAN, GAPDH, GLI3, GNA13, GNB1, GNB2,
GOLGA4, GPATCH2, GPBP1L1, GPC6, GPHN, GPHRA, GPRC5A, GREB1, GREB1L, GSE1, GSPT1, GSTM3, GTPBP10, GULP1, H2AC6, HECTD1, HERC4, HID1, HNRNPA2B1, HNRNPL, HNRNPU, HOMER2, HOOK2, HP1BP3, HRNR,
HYCC2, IARS2, IFT54, INPP4B, INSR, INTS1, INTS6, IREB2, ITFG1, ITFG2, JADE3, JAK1, JOSD2, KDELR1, KDM5B, KHSRP, KIF13A, KMT2C, KPNA3, KRIT1, KRT18, KRT19, KRT8, KTN1, L2HGDH,
LAMA5, LARGE1, LARP4B, LATS1, LDLRAD4, LGALS12, LIMD1, LLGL2, LPCAT3, LRIG1, LRRC41, LTBP1, LTBR, LY6E, MACO1, MACROD2, MACROH2A1, MALRD1, MAN2C1, MAP2K2, MAP3K13, MAP4, MAPK6, MARCHF7, MARK2,
MBNL1, MBOAT1, MCC, MCF2L, MCM6, MDM2, MDM4, METTL16, METTL2A, MFSD11, MIPOL1, MKLN1, MLLT10, MSI2, MTREX, MYB, MYCBP2, MYH14, MYH9, MYL12B, MYO9A, MYOF, N4BP3, NAALADL2, NDUFAF6,
NDUFS6, NEBL, NEDD8, NFAT5, NHS, NHSL1, NHSL3, NIBAN2, NINJ1, NINL, NOC2L, NPAS3, NPEPPS, NR2C2, NR3C1, NR6A1, NRCAM, NRG1, NSMCE2, NT5C3A, NUBPL, NUP155, NUP210, OGA, OLA1,
OSBPL2, OSBPL8, PABPC1, PACS1, PALLD, PAN3, PARD3B, PARN, PATJ, PAWR, PCLO, PCYT1A, PDS5A, PDS5B, PDZRN3, PFKFB3, PGPEP1, PHC3, PHIP, PHTF2, PIK3C2A, PIK3CA, PIK3CB, PIK3R1, PIP4K2A,
PITPNC1, PLCB4, PLEKHA7, PLXDC2, POC1B, POLD2, POLG2, POMP, PPHLN1, PPM1D, PPP1R13B, PPP2R3C, PPP3CA, PRELID1, PREX1, PRKCI, PRPF38B, PRRC2C, PSMA5, PSMB7, PTBP2, PTK2, PTMA, PTP4A2, PTPN1,
PTPRG, PTPRK, QKI, QRICH1, R3HCC1L, RAB30, RAB6A, RACK1, RALGAPA1, RALGPS2, RARA, RBBP7, RBL2, RBM25, RBM3, RBM33, RBM47, REV3L, RGS6, RHOBTB3, RHOT1, RIGI, RMND5B, RNF115, RNF169,
RNF181, RPL35, RPL39, RPL7L1, RPLP1, RPN2, RPS10, RPS27A, RPS6KB1, RSL24D1, RSRP1, SAP30BP, SCUBE2, SDCCAG8, SELENOO, SERINC3, SET, SETD2, SF3B2, SFSWAP, SFXN2, SIDT1, SIGIRR, SIPA1L3, SLC12A2,
SLC24A3, SLC25A2, SLC2A1, SLC30A5, SLC38A2, SLC4A7, SLC9A1, SLCO3A1, SMARCA4, SMCHD1, SMG6, SMYD3, SNTB2, SNX29, SOD2, SOS2, SPG7, SPIDR, SPINT2, SPOPL, SPRED2, SPTAN1, SQLE, SRGAP1, SRP54,
SSBP3, SSR2, ST3GAL1, STRN3, STXBP3, STXBP5, SULF1, SULF2, SUMO2, SUN2, SVIL, TACC1, TAF1, TANC2, TASOR, TBC1D14, TBC1D9, TBK1, TCF12, TCF3, TDG, THSD4, TIAM1, TINCR, TM9SF3,
TMEM164, TMEM9, TOM1L1, TPD52L1, TPR, TPRN, TRERF1, TRIM24, TRIM37, TRIO, TRPM7, TSC1, TUBA1C, TUBD1, TXNDC16, TYW1, UACA, UBE2A, UBE2E1, UBE2E3, UBE2I, UBE2K, UBE3C, UBE4B, UBL4A,
UBQLN1, UBR3, UBR4, UBTD2, UFC1, UGDH, USP37, USP9X, UTP18, UTP20, VKORC1L1, VRK1, VTI1A, VWA8, WDFY3, WDR20, WDR43, WDR44, WDR45, WNK1, WSB1, WWC1, WWC3, WWP1, XBP1,
XPO1, XPO4, XPR1, XRCC5, XRN1, XYLT1, YPEL3, ZBTB25, ZBTB7A, ZC3H13, ZC3H8, ZCCHC7, ZFC3H1, ZFP1, ZHX3, ZMYM2, ZMYND8, ZNF217, ZNF24, ZNF331, ZNF43, ZNF431, ZSCAN5A

Down-regulated or lower (499):
ABCA12, ABCA2, ABI2, ACACA, ACSL3, ACTG1, ACTN4, ADGRG6, ADIPOR2, AFDN, AFF4, AGO3, AGR2, AGTPBP1, AKAP13, ANKRD13C, ANKRD27, ANKRD36, ANKS1B, ANP32B, AOPEP, AP2M1, APBB2, APLP2, APPBP2,
AREG, ARHGAP21, ARID1A, ARL15, ARL6IP1, ARPC2, ASAP2, ASL, ATAD2, ATIC, ATP1A4, ATP2A2, ATP5MG, ATP8B1, ATP9A, ATRAID, ATRN, ATRNL1, ATXN2, AURKA, AVL9, B4GALT1, BAG1, BAMBI, BASP1,
BAZ1A, BCAS1, BCL2L11, BICDL1, BLTP1, BMP7, BMPR2, BPTF, BRCA1, BRI3BP, BRIP1, BTBD9, CA12, CADPS2, CALM1, CANX, CBFA2T2, CBFA2T3, CCDC12, CCDC125, CCDC170, CCDC6, CCNT1, CCSER1, CD81,
CDC123, CDK17, CELSR1, CENPE, CENPP, CEP290, CFLAR, CHD6, CHD7, CHD8, CHLSN, CINP, CLASP1, CMIP, COG5, COL18A1, COMMD10, COPE, COX6C, CSDE1, CSE1L, CTSD, CUL5, CUX1, CYRIB,
DAAM1, DCAF10, DCAF17, DCTN5, DDX24, DHDDS, DIAPH1, DLG5, DNAJC1, DNM2, DSCAM, DST, EIF1, EIF4A1, EIF4G3, ELAPOR1, ELOVL1, ELOVL6, ELP2, EPCAM, EPPK1, ERBIN, ESYT1, ESYT2, EVL,
EZH2, FAF1, FAM120A, FAM120C, FANCA, FBXO11, FBXW4, FGF12, FMN1, FN1, FNBP1, FOXK1, FOXK2, FOXP1, FUBP1, FUS, FUT8, G2E3, GABPB2, GATA3, GCN1, GFRA1, GIPC1, GLRX3, GNAQ,
GNAS, GPATCH8, GPBP1, GRB2, GRHL2, GSTCD, H6PD, HAT1, HDAC2, HDAC8, HDGFL3, HDLBP, HEATR6, HEBP2, HECTD4, HELLS, HERC1, HERC2, HIF1A, HIPK2, HIVEP3, HM13, HMCN1, HMGN1, HNRNPF,
HNRNPLL, HNRNPR, HS2ST1, HS6ST3, HSF1, HSP90AB1, HSP90B1, HSPA5, HSPA9, HSPB1, HUWE1, IFI27, IFI6, IGF1R, IGFBP5, IL17RA, IMMP2L, IP6K1, IQGAP1, IRF2BPL, IST1, ITGB1, ITPK1, ITSN2, JMJD1C,
JUP, KAT6B, KCNK5, KDELR2, KIF1B, KIF20B, KMT2E, KMT5B, KPNA2, KPNB1, KYNU, LDLR, LGALS3BP, LIN52, LIN7A, LMBR1, LOC112694756, LONP2, LPCAT1, LPP, LRP1B, LRRC28, LRRC8A, LSM14A, LYPD6,
MACF1, MAML2, MAML3, MAP2K4, MAP3K20, MAP4K3, MAPK1IP1L, MAPKAPK2, MAPT, MARCKSL1, MAST4, MB21D2, MED13, MED15, MEF2A, MESD, MGAT5, MGMT, MIDEAS, MINK1, MIPEP, MKI67, MLLT3, MNAT1, MORF4L1,
MPHOSPH9, MPP2, MTHFD1L, MUC1, MYADM, MYBL2, MYO1E, NALF1, NCAPG2, NCKAP1, NCKAP5, NDE1, NDUFV3, NECAB1, NECTIN2, NF1, NHP2, NIPAL2, NOP58, NPC1, NPRL3, NRBP1, NRP1, NSD2, NSD3,
NTN1, NUCB1, NUDC, NUP205, NUP98, NXNL2, PAPSS2, PARVA, PBX3, PCDH7, PCED1B, PCM1, PCNT, PCSK6, PDXDC1, PDXK, PFN1, PGRMC1, PHACTR4, PIBF1, PIEZO1, PKMYT1, PKN2, PKP4, PLCB1,
PLXNA3, PLXNA4, PNKD, POGZ, POLA2, POLR2A, POLR3C, POTEF, PPIB, PPP1R12A, PPP6R2, PRKCA, PRKDC, PRKRIP1, PRPF3, PRRC2A, PRRC2B, PSPC1, PTPRS, PTTG1IP, PUM1, PUM2, QPCTL, RAB10, RAB11FIP1,
RAB1A, RAD18, RAD51B, RBM6, RDX, REEP5, RERE, RERG, RFWD3, RLF, RNASE12, RNF130, RNF216, ROBO1, ROCK2, RPL10A, RPL11, RPL12, RPL13A, RPL15, RPL18, RPL28, RPL3, RPL32, RPL36A,
RPL37, RPL37A, RPL38, RPL4, RPL6, RPL7A, RPL8, RPLP0, RPRD2, RPS11, RPS12, RPS14, RPS16, RPS18, RPS19, RPS2, RPS20, RPS21, RPS23, RPS25, RPS29, RPS3, RPS5, RPS6, RPS8,
RPS9, RSF1, RTF2, SACK1H, SAP130, SCAF8, SCYL2, SEL1L, SEMA3C, SENP6, SENP7, SEPTIN9, SERINC1, SERPINA3, SETD3, SETD5, SFTPA2, SFXN1, SH3BP5, SIPA1L1, SKA2, SLC1A5, SLC38A1, SLC39A6, SLC43A2,
SLC71A2, SLC7A2, SLC9A7, SLC9A8, SMC1A, SMG5, SMIM14, SNAP29, SND1, SNX2, SNX5, SPATS2, SPG11, SPTLC2, SRPK2, SSR4, STAG2, STAT1, STC2, STK38, STT3B, SUN1, SYNE2, SYT1, SYTL2,
TAC4, TAF15, TASP1, TBC1D12, TBC1D5, TBCA, TBL1X, TBL1XR1, TCF7L2, TET2, TFDP2, TFF1, TFRC, TGOLN2, THOC2, THRAP3, TLK1, TM7SF2, TM9SF2, TM9SF4, TMBIM6, TMCC1, TMED10, TMEM165, TMEM43,
TMEM59, TMPRSS4, TNPO3, TNRC18, TOP1, TOP6BL, TPM1, TPM3, TPM4, TPT1, TPX2, TRA2A, TRAPPC1, TRPS1, TTC7A, TTF2, TUBA1B, UBA1, UBAP2L, UBE2E2, UBL3, UBXN4, UNK, UQCRC1, VAPB,
VDAC2, VMP1, VPS35, VPS72, VTA1, WAC, WAPL, WDR37, WDR70, XPO6, YDJC, YIPF6, YWHAE, YWHAZ, ZDHHC12, ZDHHC9, ZFAND3, ZMYM4, ZMYND11, ZNF148, ZNF609, ZNF644, ZNF721, ZNRF1

Gene set: MCF7 CAPECITABINE 1ΜM 24H
